Organism: Mus musculus
Source: Enrichr library RNA-Seq Disease Gene and Drug Signatures from GEO
Set type: genes differentially expressed between conditions of a GEO RNA-seq study
Resource: http://www.ncbi.nlm.nih.gov/geo/

Up-regulated or higher (499):
Ppm1l, Ywhag, Pfkm, Grm1, Flywch1, Snhg11, Katnal1, Pja2, Son, Adgrb1, Tenm2, Zbtb20, Abhd8, Chst11, Scn1a, Enpp5, Jak1, Dock4, Tshz2, Cntn1, Peg3, Stx16, Vegfa, Nebl, Nptn,
Irs2, Trim37, Gm7336, Ank, Ank1, Osbpl3, Rgs4, Kcnh1, Bhlhe40, Slc38a2, Rab11fip4, Rreb1, C4b, Leng8, Akap6, Dhcr24, Arid1b, Magi1, Ddx24, Cabp7, Adarb1, Sun2, Plxna4, Slc36a4, Ina, Sptb,
Magi2, Sqstm1, Ctnna2, Fam163b, Prune2, Rgl1, Unc5d, Sema5a, Mapk10, Cacnb4, Chst2, Mb21d2, Eif5a2, Apbb2, Pcbp3, Tspyl4, Pcdh9, Rbfox1, Nrp2, Tcf25, Pik3r1, Camk2d, Ntm, Elmod1, Cacna2d1,
Kcnc1, Bhlhe41, Sema6d, Lypd1, Serpina3n, Uhmk1, Ahcyl1, Enah, Setd7, Prkcd, Nefl, Ctnna1, Tshz1, Cnp, Lrrtm1, Mdh1, Esrrg, Elmo1, Patj, Snrpn, Csrp1, Ttc39b, Lynx1, Kif5a, Sema7a,
Fgf1, Dlk1, Fryl, Tenm3, Epb41l3, Rab11fip5, Ldhb, Hs6st2, Foxo3, Trio, Lancl1, Pacsin1, Specc1, Pgk1, Nars1, Atrnl1, Tspan9, Ptpn4, Cxcl12, Pygm, Clstn2, Grin2c, Actn2, Pip4k2a, Ptprt,
Pbx1, GM15662, Prkcb, Rgs6, Slc23a2, Crtac1, Mrtfb, Pacsin2, Mbnl1, Epb41, Kcnc3, Hcn1, Pcx, Tspan5, Vamp1, Vps13c, Fgf12, Scn8a, Lrp12, Pex5l, Opcml, Nrip3, Gapdh, Ppp3ca, Hlf,
Nceh1, Plekha6, Tmem65, Utrn, Ablim1, Reln, Kcnj9, Atp1a3, Ddx5, Fam168b, Slc25a37, Col4a1, Nap1l2, Sparcl1, Ociad1, Prkce, Tafa2, Plch2, Tbc1d30, Asb4, Dab1, Ryr3, Mpdz, Iqsec1, Rgs7bp,
mt-Co1, Caln1, Kcnh7, Atp8a2, Kcna1, Pkm, Elovl5, Micu1, Sdf4, Ppfibp1, Scn4b, Tcf4, Scd1, Cx3cl1, Stk39, Peak1, Il6st, Rasgrp1, Mroh1, Inpp5j, Fras1, Prepl, Prkacb, Atp1b1, Fam234b,
Sgpp2, Gprc5b, Col25a1, Sipa1l1, Lsamp, Whrn, Sptbn4, Chgb, Asap1, Tjp1, Amotl1, Fkbp5, Hapln4, Got1, Sorl1, Glul, Fnbp1, Ssbp2, Wdfy3, Rnf150, Mtus1, Ttll7, Plec, Slc25a3, Pvalb,
Fbxw7, Faim2, Focad, Prpf8, Parva, Cldn11, Aifm3, Scn1b, Sncb, Plekhg1, Map1a, Cdk5r1, Synpo2, Col4a2, Stat3, Dnm1, Sv2b, Mapk8ip3, Magee1, Grin2a, Ghitm, Cit, Nos1, Unc13c, Phactr2,
Cdh13, Eno1b, Peg10, Cgnl1, Sort1, Trim2, Pkd1, Akap13, Plcb4, Gfap, Mturn, Rcan2, Erbb4, Chn2, Ndn, Cux2, Tanc1, Hba-a2, Kcnab2, Oxr1, Slit2, Mpped1, Atp5f1a, Cend1, Coro6,
Srrm2, Map7, Plcb1, Copg1, Adgrl2, Nin, Lrrc8b, Trpm3, Arhgap26, Arhgap21, Sorcs1, Padi2, Negr1, Slc25a12, Lgi3, Rasgrf1, Hbb-bs, Dock9, Bend6, Adcy1, Synj2, Fez2, Acsl3, Ckb, Habp4,
Kif26b, Osbpl1a, Cdk14, Aplp2, Hba-a1, Dlg2, Rasgef1b, Dync1i1, Trak1, Plagl1, Sdk1, Snap25, Epha4, Slc2a13, Dync1h1, Kcnab1, Atp1a1, Efr3a, Adarb2, Tnr, Camkk1, Flnb, Atp5f1b, Irak1, Phactr1,
Nefm, Pgam1, Brsk1, Luzp1, Ubc, Sipa1l2, Rmnd5a, Pdp1, Chn1, Atp2a2, Trf, Gm29216, Syne1, Gfra1, Akap12, Kcna2, Myo1b, Nalf1, Flrt3, Hspa12a, Limch1, Spock1, Slc25a4, Lrp1b, Mobp,
Dst, Kcnc2, Nr1d2, Cds1, Etnppl, Lrrc4, Cntn4, Ramp3, Auts2, Nat8l, Rab3a, Mical2, Camta1, Slit3, Pnkd, Pam, Zmat4, Hbb-bt, Cntnap2, Steap2, Agpat3, Crim1, Camk2g, Tiam1, Epb41l2,
Tpd52, Prkca, Bcl6, Nell2, Baz2b, Stx1b, Ndrg4, Ptgds, B3galt5, Napb, Ppargc1a, Gm13394, Kcnab3, Avp, Grin1, Ppp1r9a, B3galt1, Cadm2, Nrxn3, Hdac9, Arhgef3, Nsf, Map7d2, Ca2, Osbpl6,
Lars2, Satb1, Aff3, Rassf8, Flt1, Aldoa, Syt2, Sh3gl2, Pcdh7, Myh10, Apod, Camk4, Etnk1, Ccdc186, Cerk, Tef, Kbtbd11, Ttc3, Sh3bgrl2, Sacs, Nap1l5, Arnt2, Cdh4, Ptprk, Asic2,
Rnf157, Unc80, Exoc4, Tnks, Cacna1c, Cap2, Zbtb4, Plekha5, Ptprg, Epb41l4b, Il1rap, Dnajc27, Pde7b, Nr1d1, Atp1a2, Smad9, Ryr2, Mbnl2, Cacna2d3, Appl2, Ptprm, Mef2c, Grk3, Cplx1, Gramd1b,
Atp2b2, AC152063, D430041D05Rik, Apba1, Gprasp1, Nefh, Slc24a2, Rbms3, Zfp704, Nos1ap, Tpi1, Gja1, Synm, Mast4, Fgfr1, Itpr1, Pag1, Hspa4l, Sptan1, Bcat1, Ret, Csmd1, Rps6ka2, Camk1d, Arhgap32,
Klc2, Snph, Fat3, Nacc2, Slc45a4, Robo2, Add3, Snrnp70, Cntn2, Igf1r, Zfp365, Gabrb2, Lpgat1, Pde4b, Gabra1, Mid1, Fth1, Srsf5, Sik3, Ubqln1, Rora, Atp2b1, Fto

Down-regulated or lower (498):
Armcx4, Apbb1, Kif5c, Cic, Trip12, Herc2, Slc25a22, mt-Nd2, Cpne7, Rab6a, Marcksl1, Kpnb1, Ap2m1, Vwa5b1, Tenm1, Apoe, Ap2a2, Tuba1b, Scamp5, Prrc2b, Cacna1g, Tubb5, Lasp1, Tubb4b, Rpl10-ps3,
Mapt, Plxna1, Sez6, Mmd2, Dlg4, Vgf, Spock2, Dynll1, Cacnb3, Ctnnb1, Slc6a11, Celf5, Slc9a6, Irf2bpl, Tspan7, Vamp2, Fxyd6, Rpl26, Rnf14, Calr, Slc1a2, Tmsb4x, Mecp2, Tubb4a, Atp8a1,
Hspa5, Tuba4a, Nsmf, Eif4a2, Stmn2, Atp6v0a1, Rpl13a, Pnma8b, Acly, Gng2, Camkv, Cpne6, Ctsd, Timp3, Kcnj10, Pak3, Tmem132a, Ptprf, Gpr162, C2cd2l, Ywhaq, Tcaf1, Pianp, Eef1a1, Maged1,
Hmgcs1, Slc17a7, Tnpo2, Tro, Hacd3, Zmym3, Fxyd7, Fkbp8, Thra, Tmsb10, Matr3, Syp, Serinc1, mt-Co2, Prkar1b, Fkbp1a, Kif1a, Oxt, Kifc2, Plcxd2, Eno2, Gnb2, Wdr6, Hectd4, Fads2,
Zcchc18, Chst1, Enc1, Marcks, Ago2, Nrxn2, Trp53bp1, Ptn, Bex2, Snap91, Agrn, Reep1, Acot7, Ptprs, Pgm2l1, Pcsk1n, Gpm6a, Mrfap1, Calm3, Apc2, Trank1, Clstn3, Eif4a1, Gabbr1, Pmch,
Reep5, Epb41l1, Gria2, Bsn, Pld3, Adgrg1, Gpr26, Tub, Nsg2, Gabrb1, Rtn4, Syngap1, Cbx5, Mtpn, Chd5, Gabrb3, Tspoap1, Hdac11, Macf1, Cdc42, Cadm3, Myo5a, Bcan, Nrbp2, Cyb561,
Arhgdia, Rpl19, Ncam1, Mboat7, Caskin1, Map2, Ndrg2, Rundc3a, Hpca, Camk2n1, Nisch, Cbarp, Ptpn5, Cnih2, Prkcg, Bmerb1, Enpp2, Dpysl2, Tmem178b, Tspan13, Snap47, Sparc, Arxes2, Cadm4, Lrpap1,
Abr, Ppp1r9b, Pde4dip, Chd3, Cep170b, Grik5, Igfbp5, Usp9x, Kif1b, Ywhae, Baiap3, Gnai1, Pde1b, Agap2, Camk2a, Ccni, Ap1s1, Igsf1, Zcchc12, Syt7, Tac1, Prrc2a, Arf3, Gpr17, Tmem47,
Pea15a, Stk25, Atp6v0c, Fam171a2, Cd200, Tppp3, Dclk1, Gria4, Cers4, Hsp90b1, Syt5, Olfm1, Atp2b4, Sst, Atp6ap1, Tubb2b, Ptprn, Rai1, Zwint, Bex3, Fads1, Rpl41, Hnrnpc, Syt13, Slc1a3,
Dnajc5, Gabra2, Tmem130, Flot1, Rims3, Rpl17, Csdc2, Hap1, Huwe1, Ckmt1, Prkaca, Pdzd4, Dpysl3, Ppp2r2c, Itih3, Ids, Resp18, Lrrc55, Grin2d, Ank2, mt-Cytb, Rpl6, Kcnq2, Hrh3, Vstm2a,
Adgrb2, Arhgef9, Mlf2, Tubb2a, Mast2, Srgap3, Tagln3, Arhgdig, Crmp1, Prkar1a, Zc3h7b, Pde2a, Srcin1, Slc17a6, Arl8a, Ptprz1, Nrep, Clip3, Matk, Asrgl1, Ache, Aplp1, Ca10, Sbf1, Gnl3l,
Ttyh1, Penk, Ntrk2, Tgoln1, Mycbp2, Cacnb1, mt-Nd4, Rpl3-ps1, Gabra3, Rtn3, Lhfpl4, Basp1, Plppr2, Mapk3, Jph4, Hpcal4, Ttyh3, D430019H16Rik, Psd, Gap43, Npdc1, Cplx2, Rasgrp2, Eid1, Gnb1,
Sez6l2, Tulp4, Scd2, Mapk8ip1, Hsph1, Sub1, Pgrmc1, Pcdh1, Plxnc1, Pclo, Dpysl5, Sptbn1, Rangap1, Tubb3, Stum, Shank3, Sptbn2, Ecel1, Gpr165, Aff4, Kidins220, Dbn1, Gpr101, Atp1b2, Astn1,
Ctxn1, Ephb6, Ncan, Scube1, Fam131b, Gnao1, Dzank1, mt-Nd1, Mtss2, Ubb, Arhgap33, Canx, Rnf11, Rpl21, Mllt11, Scg3, AW551984, Uchl1, Podxl2, Vat1, Celf3, Mdga1, Prnp, Scn3a, Dlg3,
Unc13a, Lrrc4b, Ttr, Ywhab, Golm2, Cpne9, Impact, Htr2c, Adcyap1, Rab15, Bmpr2, Rsrp1, Map1b, Ppfia4, Ap2b1, Taok1, Stx1a, Celf4, Gabbr2, Svop, Zyg11b, Nptxr, Eef1g, Tanc2, St8sia3,
Olfm2, Scg2, Shisa7, Pcp4l1, Gnai2, Scoc, Castor2, Ncs1, Itm2c, Plxna3, Necab1, Purb, Scn2a, Efnb3, Lamp1, Hsp90ab1, Syt1, Ptms, Adgrl1, Sgsm1, mt-Nd5, Grin3a, Rnf112, Grk2, Slc29a1,
Pcp4, Stmn1, Prmt2, Sema4a, Ccdc85a, mt-Atp6, Rimbp2, L1cam, Plpp3, Scn3b, Sirpa, Cpe, Caprin1, Syngr3, Gpi1, Cmip, Gm28438, Gad2, Lrp1, Slc12a5, mt-Nd4l, Nrsn1, Rasl10b, Cacna1b, Calb1,
Snca, Cspg5, Timp2, Eif4g1, Tceal3, mt-Co3, Ass1, Grb10, Chl1, Ly6h, Hsp90aa1, Gpr153, Ddn, Actg1, Nfasc, Celf6, Gpx3, Nedd4, Syn2, Pitpnm1, Rogdi, Ncdn, Mtch1, Eef2, Cdc50a,
Tuba1a, Rab6b, Grm2, Slc22a17, Cd81, Flna, Elavl3, Sdc3, Ppia, Syt11, Vat1l, Nopchap1, Pdia3, Slc8a2, Rpl13, Git1, Ndfip1, Rps15, Sv2a, Wdr1, Lmtk3, Tppp, Aqp4, Tle5, Rpl4,
Adcyap1r1, Slc6a7, Cdk5r2, Tmod2, Ppp1ca, Pgap1, Saraf, Tmx4, Myl6, Samd14, Selenow, Nlgn2, Nnat, Pdxk, Calb2, Calm1, Rnd2, Cacna1e, Nlgn3, Prrt2, Arl6ip1, Shank1, Nwd2

Set: MeCP2 Hypothalamus Knockout GSE66871
Study: GSE66871
